Fh-Deficient Uok262 Fh-Competent Uok262Pfh GSE77538 1
Homo sapiens, Enrichr library RNAseq Automatic GEO Signatures Human

Study: GSE77538
Set type: genes differentially expressed between conditions of a GEO RNA-seq study

Up-regulated or higher (250):
ABCA12, ABCB10, ACBD3, ACSL1, ADAM23, ADAMTS9, ADGRF1, ADSS2, AFF3, AHCTF1, AKR1B10, AKT3, ALAS1, ANKH, ANKRD36BP2, ANO5, AQP9, ARF1, ARHGAP26, ARHGEF37, ARMH4, ARV1, ATP1B1, ATP6V1B2, ATPSCKMT,
B3GALNT2, B4GALT5, BIRC3, BPNT2, BROX, C3, CALB2, CAPN2, CAPN6, CCL20, CCND3, CD109, CD40, CDC42BPA, CDC42SE1, CDH6, CELSR1, CHDH, CHRM3, CLDN16, CLPTM1L, CNIH4, CNST, CNTNAP2, COG2,
COL9A2, COLEC10, CP, CSGALNACT1, CTPS1, CX3CL1, CXCL3, CXCL5, CYFIP2, DCP1A, DEGS1, DESI2, DHCR24, DNAH11, DOCK10, DOCK2, DPYSL3, DROSHA, DUSP10, EEIG1, EFHB, EGLN1, EIF3D, ELOVL7, ENAH,
ENSA, EPHB1, EPHB2, EXO1, FBXO28, FH, FLT1, FOXRED2, FURIN, FUT8, GAL3ST1, GALNT17, GALNT2, GCNT3, GFM1, GNG4, GNPAT, GPNMB, GPR137B, H3-3A, HDAC9, HDGF, HIF1A, HKDC1, HLA-DQB1,
HMOX1, HMOX2, HNRNPU, HS3ST1, HSPA12A, IFI16, IGFBP7, IKZF1, IL17RB, IL1A, IL6R, JAK1, JCAD, KCNE4, KCNJ16, KCNK9, KIF26B, KLRD1, KPNA2, LARGE1, LBR, LCN2, LCP1, LEF1, LGALS8,
LGI2, LIN9, LITAF, LPCAT1, LTBP2, MACROH2A1, MACROH2A2, MAGEB2, MCTP1, MFAP3L, MFHAS1, MIA3, MTRR, MTSS1, MUC22, MYEOV, NAB1, NCEH1, NDN, NDUFS6, NEURL1B, NFKBIZ, NRXN1, NSUN2, NTPCR,
NUP133, NVL, OXCT1, PACSIN2, PADI1, PARD3, PARP1, PCDH17, PCNX2, PCSK6, PDZK1IP1, PGBD5, PID1, PLEK, PML, PPP1R14C, PRAME, PRKCE, PROM1, PSEN2, PTGES2, RAB3GAP2, RAB4A, RAC2, RAI14,
RBM34, RELN, RETREG1, RGS5, RHOQ, RNF145, RNF182, RPS6KA2, RRAGD, RRAS2, SAA1, SAA2, SALL1, SCARF1, SCD, SCIN, SDC4, SDE2, SDHA, SEMA3C, SEMA6A, SGK1, SH3BP5L, SH3RF2, SHE,
SIPA1L2, SIRPA, SLAMF7, SLC37A1, SLC39A1, SLCO3A1, SLCO4A1, SNAP47, SOAT1, SOD2, SP140, SPRR2A, SPRR2D, ST13, STAT1, STX3, TAF5L, TARBP1, TBCE, TENM4, TEX19, TFB2M, TGFA, TGFBI, THSD7B,
TIGAR, TJP2, TM4SF1, TM4SF18, TMEM178B, TNIP1, TOMM20, TP53BP2, TRIM55, TSNAX, TSPAN13, TTC13, UFC1, UGT1A1, UGT1A6, URB2, USB1, WDR26, WDR82, WWC1, ZC3H12A, ZNF496, ZNF622, ZNF672, ZNF704

Down-regulated or lower (250):
ABHD10 ACAA2 ACKR3 ACTL6A ADAMTS15 ADAMTS5 ADGRL2 AFG3L2 AKR1C3 ALCAM ALG3 ALPP ANXA1 AP2M1 ARMCX2 ASF1B ATF3 ATP5F1A BAG5 BAMBI BASP1 BMERB1 BMP4 BTBD3 BTBD6
C3orf38 CCBE1 CCDC50 CCDC80 CCDC85C CCNK CCNYL2 CCRL2 CD99 CDC42EP3 CDH2 CEP68 CGGBP1 CHMP1B CHMP2B CITED2 CLDND1 CLMN CNTN5 CNTNAP1 COL12A1 COL5A1 COPG1 COPS4 CPOX
CTH CTIF CXADR CYB5A DCBLD1 DCBLD2 DDAH1 DRC9 DSEL DUSP1 DUSP4 DVL3 DYM EHD2 EHHADH EIF2B5 EIF4A2 ELL2 ELP2 ENOSF1 EPDR1 ESCO1 EZR F2R F3
FAM114A1 FECH FGFRL1 FILIP1L FKBP9 FSTL1 FXR1 FYTTD1 GABARAPL1 GALC GAS6 GBE1 GLCCI1 GLIPR2 GNAI1 GNAS GNB4 GOPC GPR158 GPRC5A GPRC5B GREB1L GSTM4 HDHD2 IDH1
IGF2BP2 JAM3 KANK2 KDELR1 KLF13 KLF5 KLK6 LMAN1 LPIN2 LRCH3 LRP11 LRRC7 LRRC8D LSG1 LUM MAGED4 MAGED4B MAPRE2 MARCKS MARK3 MATN2 MB21D2 MBD1 MKX MMP14
MOCOS MTCH1 MYADM MYEF2 MYL12B NAPG NARS1 NCBP2 NDC80 NEFL NES NMT2 NPPB NPR3 NQO1 NTN4 OGA OLFML3 OXSR1 P3H1 P3H2 P4HA1 PAK2 PCNP PDE1C
PDGFC PDLIM1 PEG10 PEG3 PGRMC2 PHGDH PHLDB2 PIGN PIK3C3 PM20D2 PMAIP1 PNMA1 PNRC1 POFUT2 PPP1R2 PPP2R5C PPP4R1 PRKAR1B PRKCZ PROS1 PRSS23 PSIP1 PTGR1 RALBP1 RBBP8
RCOR1 RCOR3 RECK RELCH RFC4 RFPL4A RHOBTB1 RND3 RNF138 RNF168 RNMT ROCK1 RPS6KB1 S1PR1 SCRIB SEH1L SEMA3E SENP2 SENP5 SERPINA9 SERPINE1 SERPING1 SIN3A SKP2 SLC27A2
SLC30A4 SLC38A2 SLC39A6 SLC7A7 SNAPC1 SNHG33 SPEG SPICE1 SPINT2 SPX SRPX SS18 ST6GALNAC6 STAC STRA6 SYTL5 TBC1D23 TFAP2A TFG TIMP3 TMEM263 TMX3 TNNT1 TOMM70 TPGS2
TSPAN7 TSPYL1 TUBA1A TUBB6 TYMS UBE2J1 UBL3 UGDH USP14 VAPA VASN VIM VPS4B VPS8 WARS1 YEATS2 YIPF5 YY1 ZFYVE21 ZNF24 ZNF516 ZNF518A ZNF532 ZNF639 ZSCAN18
